Organism: Homo sapiens
Source: CM4AI KOLF21J CRISPRi Gene Perturbation Atlas, Harmonizome

Up-regulated genes (248):
ABCB11, ADAM17, ADRB2, ALG10B, ARHGAP20, ARHGAP27, ART1, ASB12, ASB17, ATOH8, AZIN2, BANF2, BARX1, BDP1, BIRC3, BNIP5, C16orf78, C19orf53, C22orf42, C2orf66, C5AR2, C9orf57, CACNA1S, CAMLG, CARNS1,
CASQ2, CCDC74A, CCDC92, CCL18, CCL3, CCR8, CD5, CD53, CD70, CD8B, CDHR5, CELA2B, CEP295NL, CHCHD1, CHRDL2, CHRM1, CLCF1, CLUL1, CMKLR1, COL19A1, COX7B2, CPB2, CPHXL2, CPLX4, CPXM1,
CRYAA, CSMD3, CTXN2, CUEDC2, CXCL1, CXCL11, CXCL14, DAND5, DAO, DCAF4L1, DOK7, EDN3, EPO, EPOP, EVPLL, FAM204A, FAM9B, FANCI, FBXL22, FCMR, FGFBP1, FGG, FKBP1C, FOXD1, FOXD4L5,
FPR3, FTSJ1, FXYD5, GARIN1A, GASK1B, GBA3, GCLM, GDA, GDPD3, GJA3, GLYATL3, GNRHR, GOLGA6L4, GPR21, GPR26, GPR33, GPX5, H1-8, H2BW1, HAO2, HAT1, HES4, HHATL, HHIPL1, HLA-B,
HMGCLL1, HSD17B1, HTR1E, IDI2, IL6, IRF1, ITGB8, KCNA7, KCNH3, KCNJ1, KCNJ9, KCNK4, KCNT1, KIF12, KISS1, KLHL1, KLK11, KYAT3, LCN12, LDHC, LDLRAD2, LNP1, LOC124903372, LRRC10B, LRRC66,
LSM2, LY6H, MAGI1, MMEL1, MRI1, MYH15, MYOCOS, NAT16, NCCRP1, NEU4, NFASC, NLRC4, NPIPB8, NT5C3A, NTN5, NTSR1, OR10A6, OR3A1, OR52H1, OR7C1, OXT, PCDHB8, PDCD1LG2, PDILT, PEAK3,
PEAR1, PENK, PER2, PITX2, PKD2L1, PLEK2, PLK5, PPP2CA, PRKCSH, PRM1, PRR18, PSD, PSKH2, PTGDR, PTH, PTPN20, PUDP, PWWP3A, PYCR1, RAB40AL, RAG2, RASAL3, RASL10B, REELD1, REG4,
RGS8, RGSL1, RHOG, RNASE6, ROPN1B, RPS15A, RTL8B, RTP1, S100Z, SCAF4, SCGB1A1, SCIN, SERPINA10, SERTM2, SH3TC2, SLC16A2, SLC16A9, SLC22A24, SLC22A25, SLC35D3, SLC35F5, SLC5A1, SLC6A4, SLC9A4, SMCHD1,
SMG8, SMPD1, SNF8, SOX2, SPEGNB, SPMAP1, SPMIP11, SPON2, STAT5B, STYXL2, SYCP2, SYP, TAAR1, TBX15, TFEC, TGFBR3, TGM7, TKTL1, TLR6, TLX3, TMEM132D, TMEM60, TMPRSS13, TMPRSS4, TMPRSS7,
TNFSF10, TOR4A, TPT1, TRAPPC9, TRARG1, TRIM15, TRPC5OS, TRPM1, TSEN2, UBAP1L, UGT2B4, USH1G, UTS2R, WEE1, WNT8B, XK, ZAP70, ZBTB26, ZBTB39, ZCCHC10, ZFP92, ZNF282, ZNF556

Silenced gene: NEUROD6
